Gene set: CPC019 PC3 6H-BRD-K34092011-10.0
Species: Homo sapiens
Database: Enrichr library LINCS L1000 Chem Pert
Set type: genes differentially expressed after treatment with a drug or compound
Resource: https://clue.io/

Up-regulated or higher (34):
- LOC100170939
- HNRNPH3 (heterogeneous nuclear ribonucleoprotein H3)
- ATXN2L (ataxin 2 like)
- FOXC2 (forkhead box C2)
- CLN8 (CLN8 transmembrane ER and ERGIC protein)
- ATF4 (activating transcription factor 4)
- HSD17B11 (hydroxysteroid 17-beta dehydrogenase 11)
- CRYGC (crystallin gamma C)
- FBXO11 (F-box protein 11)
- ANKRD34C (ankyrin repeat domain 34C)
- ALDH7A1 (aldehyde dehydrogenase 7 family member A1)
- PTK2B (protein tyrosine kinase 2 beta)
- OR2B2 (olfactory receptor family 2 subfamily B member 2)
- KCND3 (potassium voltage-gated channel subfamily D member 3)
- METTL4 (methyltransferase 4, N6-adenosine)
- CLTA (clathrin light chain A)
- CRTC3 (CREB regulated transcription coactivator 3)
- ATP5MG (ATP synthase membrane subunit g)
- PPIL2 (peptidylprolyl isomerase like 2)
- PHGDH (phosphoglycerate dehydrogenase)
- ATF1 (activating transcription factor 1)
- EIF1AX (eukaryotic translation initiation factor 1A X-linked)
- CRY2 (cryptochrome circadian regulator 2)
- CEBPD (CCAAT enhancer binding protein delta)
- RPAP1 (RNA polymerase II associated protein 1)
- COPZ2 (coat protein complex I subunit zeta 2)
- CCR9 (C-C motif chemokine receptor 9)
- CRYGA (crystallin gamma A)
- AP1M2 (adaptor related protein complex 1 subunit mu 2)
- CHRNG (cholinergic receptor nicotinic gamma subunit)
- ASIC2 (acid sensing ion channel subunit 2)
- CIZ1 (CDKN1A interacting zinc finger protein 1)
- NOC2L (NOC2 like nucleolar associated transcriptional repressor)
- NOTCH1 (notch receptor 1)

Down-regulated or lower (8):
- OXA1L (OXA1L mitochondrial inner membrane insertase)
- ENPP1 (ectonucleotide pyrophosphatase/phosphodiesterase 1)
- CCHCR1 (coiled-coil alpha-helical rod protein 1)
- MPP3 (MAGUK p55 scaffold protein 3)
- TFDP1 (transcription factor Dp-1)
- DDR1 (discoidin domain receptor tyrosine kinase 1)
- CDC14B (cell division cycle 14B)
- ALDH4A1 (aldehyde dehydrogenase 4 family member A1)
